Th9 Th9-Driven Mucosal Pathologies GSE106926 1
Mus musculus, Enrichr library RNAseq Automatic GEO Signatures Mouse

Study: GSE106926
Set type: genes differentially expressed between conditions of a GEO RNA-seq study

Up-regulated or higher (249):
1700088E04Rik, 1810009A15Rik, 1810049J17Rik, Aars2, Abcb8, Abi3bp, AC139131.1, Adam8, Adissp, Adnp, Aldh2, Ankrd23, Anxa11, Aqp1, Arhgap30, Asb2, Atf5, Atp1a2, Atp5mc2, Atp5me, Atxn7l3, Azin2, B330016D10Rik, B3gnt2, B430218F22Rik,
B930094E09Rik, Bad, Bbc3, Bcl3, C4bp, C8g, Ca8, CAAA01147332.1, Cbarp, Cdc42bpa, Cebpb, Chpf2, Cic, Col11a2, Comtd1, Crabp2, Crlf2, Cyp1a1, D8Ertd738e, Dagla, Dars2, Ddit4, Ddrgk1, Dmwd, Dok2,
Dph1, Dvl1, Dynlt1b, Eif4ebp3, Emilin1, Epn1, Epop, Espn, Esrra, Erf, Fam221b, Fbl-ps2, Fbrs, Fbxl19, Fbxl6, Fcgr2b, Fcgr3, Fcho1, Fhl3, Fkbpl, Fmo1, Foxp3, Frzb, Galnt2, Gigyf1,
Gipr, Gm10171, Gm10193, Gm10642, GM10717, GM10721, Gm12033, Gm12345, Gm14387, Gm14421, Gm15459, Gm17641, Gm1818, Gm20683, Gm21988, Gm26558, Gm26566, GM28038, Gm28042, Gm37988, Gm4149, Gm4294, Gm4374, Gm44126, Gm44911,
Gm5148, Gm5898, Gm6158, Gm8741, Gm8797, Gm8991, Gm9761, Gm9791, Gm9794, Gnb2, Gtpbp6, H2-K2, H2ax, Hapln4, Hic1, Hnrnpa0, Iba57, Ier5l, Ifitm2, Igsf23, Igsf8, Il22, Il3ra, Inafm1, Inha,
Insl3, Itga7, Junb, Jund, Kctd17, Kifc3, Kremen2, Lgals3, Lmtk3, Lrch4, Lrfn4, Ltbp1, Lypla2, Lyplal1, Map3k10, Maz, Mbd6, Metrn, Mex3a, Mfng, Mfsd12, Mier2, Mnt, Moap1, Mogs,
Mplkipl1, Nab2, Nckap5l, Ndufb11, Nlgn2, Nr1h2, Nyap1, Obsl1, Pcbp4, Pcdhga11, Pcyt2, Pdf, Pex14, Pgls, Phf1, Pim3, Pink1, Pkn3, Plppr2, Ppm1j, Ppp1r12c, Ppp1r14b, Ppp2r3d, Psd, Rab1b,
Rab4a, Rabac1, Rdh9, Rgl2, Rnf126, Rnf225, RP24-560O24.2, Rpl11, Rpl15, Rpl23a, Rpl27, Rpl27a, Rpl28, Rpl36al, Rrp9, Rxrb, Sap18b, Scand1, Scrt1, Sdc1, Sema3b, Sema6b, Serpinc1, Six5, Slc16a3,
Slc22a17, Slc25a22, Slc2a6, Slc2a8, Slc30a10, Slc39a13, Slc39a3, Slc39a7, Slc9a5, Slco1a6, Soat2, Socs1, Socs3, Sp110-ps1, Spns1, Ssbp4, Stx1a, Syngap1, Synpo, Taf1c, Taf9, Tbxa2r, Tesk1, Thap3, Timm17b,
Tmem108, Tmem140, Tmem181b-ps, Tmem205, Tmem238, Tmem259, Tmem63b, Tmsb10, Trappc6a, Trav13-4-dv7, Trim11, Trmt61a, Tspo, Tuba8, Uap1, Ubald1, Usf1, Vasp, Vdr, Zbtb32, Zfp219, Zfp444, Zfp579, Zfp708

Down-regulated or lower (250):
Ap2m1-ps GM28048 9930111J21Rik2 mt-Nd6 Gm2223 Gm12671 Idi1-ps1 Gm3436 Gvin4 Rubcnl Psenen-ps Brca1 Cks2 Gm17709 Gm14269 Arhgef3 Rps23-ps1 Xlr Rpl30-ps10 Pde2a Ect2 Cep192 GM21967 AC168977.2 Rps6-ps4
C1s1 Gm8116 Gm8186 Apoa2 Il1rn Smim33 Neurog2 Gm5931 Dhtkd1 Nusap1 Gm10123 Anxa11 Eya2 Dennd4c Gm12070 GM11518 mt-Atp6 Fgfbp3 Gm10110 Trim30a Gm28825 Pet117 Enah Il18r1 Atf6
Trav6n-5 BC005561 Gm11189 Vps29 Ppt1 St8sia6 Alox15 Gm29216 Gm13611 Zfp987 mt-Atp8 Gm15452 Arl6 Gvin3 Mier1 Rpl17-ps9 Gm14176 Gm29094 Eno1b Gm10175 Sdccag8 Snrpd1 Mid1 Gm43498 Dock4
Gm9531 Mga Jaml Gm13772 Gm13453 Zfp976 Suv39h2 Insl5 Nbn Gng5 BC064078 Fyttd1 Gm12715 Srgn Gm20662 Rps27a-ps3 Kmt2c Gm6736 Prkaa1 Prkca Mastl Capza1-ps1 Ccdc39 Synj2 Trav7d-2
Prkacb Rgs10 Gm14494 Gm20716 Tmsb15l Rps15a-ps7 Zfp991 Zfp781a Gm10359 Rps11-ps1 Rpl17-ps5 Sdk2 Ak6 Alyreffm3 Cd55 Styx Gm7536 Hecw2 Nlrc4 Stil Gvin1 Sap18 Thoc2 Pdcd5-ps Eif5a2
Zfp268 Rps12-ps19 Gm5611 Zfp280d Lhx6 Il2 Ulbp1 Gm14388 Gm14416 Ppp4r4 Gm15387 Rps12-ps9 Tnfrsf11b Pls1 Gm15725 Hells Mctp2 Pcsk1 Zbtb10 She Actn3 Arhgap5 As3mt Gm9797 Msrb3
Knl1 Rb1cc1 Ube2l6 Gm10182 Ank Zc3h12b Rpl23a-ps3 Mrip-ps Gprin3 Dync2h1 Samd13 Slc9a7 Gm14633 Tgtp2 App Hemgn Lrp2 Zfp980 Nanp Zfp593os Trav16d-dv11 Rpl36a-ps3 Prr11 Gm11353 Plbd1
Lyst Gm12966 St8sia4 Mybl1 Naa16 Map3k9 Erhrt-ps Npat Ndufb4c Gm10288 Batf3 Zfp971 Rps25-ps1 H3f3c Pkn2 Vps13a Vps26a H2-T24 Erg Arhgap32 Klf12 Casr Ly9 Ptges3-ps Gm4202
Mcoln3 Slfn10 Cops2 Apol7e Gm14117 Rpl15-ps3 Gm20656 RP23-457I3.2 Trbv5 Rpl36a-ps2 Il9 Gm6863 Insl6 Ppic Gm12416 Gm7206 Dennd10 Enthd1 Cfap418 Zfp934 Strip2 Gm12397 Gm12291 H2-Q6 Rab20
Gm20689 Zfp951 Ide Trim2 Hdac9 Rev3l Ifih1 Btaf1 Rgs1 Rps12l1 Gm9843 Gm17132 RP23-325D10.3 Casp4 Fbxl21 Bltp1 B2m Zbed6 Trmt112-ps2 Sdcbp2 Trav10 Ccser2 Sms-ps Slamf7 Rpl10a-ps1
